Organism: Homo sapiens
Source: Harmonizome dataset CMAP Signatures of Differentially Expressed Genes for Small Molecules
Set type: small molecule perturbation
Association: gene-small molecule associations by differential expression of gene following small molecule perturbation
Measurement: gene expression by microarray

Increased expression (100):
MIR22HG, HSPA13, EDEM1, LZTFL1, NFKB2, PRNP, ZNF365, STARD5, DNAJC3, TMEM39A, EAF2, ST3GAL5, TRIB3, MAP1B, ISG20, SLC2A10, PRODH, CRELD2, ERP44, DDIT3, SEC24D, FICD, WIPI1, RRBP1, INHBE,
ZNF165, GADD45A, ATP2A2, DDIT4, HSP90B1, ATG3, ICAM1, TFPI2, FYN, FLJ42627, TMED7, SNAI2, GLRX, ETV5, PGM3, SERPINA3, NUCB2, FNDC3B, FKBP14, SLC39A14, HYOU1, ZNF592, GRB10, SDF2L1, ATF3,
DUSP4, ATXN1, GMPPB, SLC26A2, TAP1, MBNL2, LIN7B, USP36, CHAC1, TUBA3C, ETS2, ANG, EPAS1, SEL1L, THBD, PDIA4, PDGFRL, PHLDA1, KRT17, TES, CREB3L2, PRSS16, MGAT2, DNAJB9, SLC7A11,
LARP6, EDEM2, RNASE4, CRELD1, PLA2G3, CDC6, BMERB1, SLC1A4, CDK2AP2, SLC33A1, GMPPA, ARFGAP3, SLC2A6, VEGFA, RHOQ, HERPUD1, DNAJC12, TSPYL2, ARHGEF2, MANF, MED6, RCAN1, TRIM2, NUPR1, ARMCX3

Decreased expression (98):
RESF1, PROCR, ALAD, NEAT1, RIPPLY3, CIRSR, FKBP5, DEGS1, PSME3IP1, MRPL17, PLCXD1, NPY1R, TRMU, HELLS, BRINP3, ACVR2B, C21orf91, MTRF1, TFF3, FBXO3, GLCE, CEP131, PARPBP, KIF14, HSPA1A,
IFT81, SYCP2, PP14571, PAQR4, SLC25A40, ASH1L, CTSK, E2F8, PAFAH1B2, RRAGB, BMP4, NALF2, DZANK1, ZKSCAN3, ZNF253, SP140L, TDRD7, MTERF1, ELOVL4, PEX11A, ZNF639, SNX7, C1orf35, PER3, TTBK2,
SNRPF, SECISBP2, RHPN1-AS1, CCDC88C, INAVA, H3C8, GPRASP3, CILK1, SLC6A14, PRR15L, CCP110, DNA2, CLSPN, HSPA2, ARRB1, C1GALT1, GNA13, GCA, CXCR4, FAAH, METTL2B, MOSPD3, ARHGEF26, FUZ, PARD6A,
PLA2G15, CA2, MLLT11, MTA2, HSPA1L, CA11, METTL25B, NBEAL2, RIBC2, ZBTB6, SMARCD3, PHC1, BMAL2, EIF5A2, ADGRL2, PKIA, PLEKHB1, KCNMB3, FAM111A, GATA6, PPP1R3C, RECQL4, HTR1E

Gene list: ionomycin-979
